SCLY
Homo sapiens, Harmonizome dataset LINCS L1000 CMAP CRISPR Knockout Consensus Signatures

selenocysteine lyase. Selenocysteine lyase (SCLY; EC 4.4.1.16) catalyzes the pyridoxal 5-prime phosphate-dependent conversion of L-selenocysteine to L-alanine and elemental selenium (Mihara et al., 2000 [PubMed 10692412]).[supplied by OMIM, Mar 2008] (NCBI Entrez Gene Database, 51540)

Link: https://ncbi.nlm.nih.gov/gene/51540
Set type: gene perturbation
Association: gene-gene associations by differential expression of gene A following perturbation of gene B
Measurement: gene expression by L1000 assay

Increased expression (250):
DNAJA3, CEACAM6, XIC, CITED2, GPATCH8, CD55, IFI44L, RAD23B, NEAT1, ATP1A1, ALDH1A3, OSMR, BST2, DAPK1, PPP2R5E, OAS3, GPRC5A, MX1, XAF1, AGR2, ADAM10, MLPH, GCH1, CHP1, PGC,
IRS2, STOM, SRSF1, LGALS3BP, ZFAND5, GEM, RPS6KA3, CRK, PXDN, SLIT2, GDE1, RFC2, ERAP2, OAS2, DUSP1, AHCYL1, TFF3, CARHSP1, UBE2I, PBX1, IFI44, ETS2, EGR1, ANXA3, PTGER3,
COPA, SCEL, ANKRD10, CSNK1A1, FMOD, PHACTR2, TMOD3, TFF1, TRIM16, TMED9, SMC1A, IL6, DCPH1, ANXA6, TGFBR2, CDA, CTNND1, KRT7, PPL, YAP1, SFRP1, FBN1, CNN3, PAK1, PTGS2,
ZNF91, TNFAIP2, NNT, AP1S2, LSR, B4GALT1, STAT1, MPHOSPH8, CD164, DUSP5, ARPP19, HPGD, LAMA4, ABHD4, DHRS2, FNDC3B, ALDH3A2, RHOBTB3, PON3, MMP14, CST1, MX2, RAB11FIP1, AKAP12, TRIB2,
HSPH1, TSPAN6, RBMS1, H1-0, GSTA4, YIPF5, MINDY2, TMPRSS11E, ZNF281, ENO2, RBPMS, SRD5A1, CST4, GAPDH, TSC22D1, GPR88, FBXW2, CSRP3, CEBPB, IFIT3, FABP4, ISG15, SLC39A6, PCNA, PTCH1,
GALNT10, UBXN7, CD34, RHOB, ADIPOR2, IGF1, DYNLL1, MALL, TNFRSF12A, PLK2, EMP1, CST2, CXCL10, SMAD3, GLYR1, OPN3, PRSS23, NIBAN1, RAB14, MED1, PSPC1, GANAB, TGM2, AKAP8L, CAV1,
WDR1, CAPN2, IGFBP5, DLG1, OAS1, H2BC5, CD59, TMEM230, DSP, GADD45G, RNPS1, PIEZO2, MED13, ASAP1, CXCL3, WWC3, CMTR1, KCNN4, CYP24A1, CASK, LDLR, TPBG, SCUBE2, PNRC1, GUSBP3,
KANK2, MBOAT7, SFTPD, IARS1, FBXW11, NCOA3, IGHMBP2, HUWE1, ARF1, ADSS2, ATP6V1B2, IL18, MARCO, USP7, CREB1, SOX4, GPX3, HIPK3, ALG8, MMD, SLC9D1, ELOVL5, ADAR, GAB2, EPAS1,
TMEM259, TNFSF4, KLF6, ECPAS, SRSF10, HSPA9, TYMP, PANX1, MAP2K1, CANX, PRMT1, AFF4, PLS1, NSFL1C, LRRC1, CTNNA1, CNPY3, NIT1, PCLAF, GFPT2, ME2, LHFPL2, GASK1B, CTH, AKAP13,
RSAD2, SRRM2, TRAF1, MICA, NUDT9, RB1, SULT2B1, MTHFD1, BTG3, AASS, DHRS3, CSNK2A1, TNC, BCL6, SPTBN1, LY6E, WIPF2, HNRNPF, ITGA3, GTF2H4, NELL2, NUMB, ALDH1A2, CLIP1, AKR1B10

Decreased expression (250):
RPS4Y1, KCNJ16, CXCL14, LSM5, CSTA, PRUNE2, BHLHE41, SRGN, LYZ, BBOX1, NTRK2, DERA, ANPEP, S100A8, MT1F, EIF1AY, ZIC1, KDM5D, JAG1, AKR7A2, MAF, KRT14, ACAT1, FCGBP, FRZB,
MLF1, IL17RB, FGFR3, SNAP25, PBLD, GOLGA8H, SLC6A8, SCRG1, GNAS, MEF2C, AGT, KRT5, SGCG, SRPX, NDRG1, TXNDC9, AQP1, MT1X, SEMA5A, TSPAN1, PTN, QPCT, RNASET2, MAP7, TPPP3,
CPB1, CEBPA, EVI2A, PTGDS, PCOLCE2, SELENOP, SLCO4C1, RTN1, MB, RNASE6, SSPN, PPP1R16B, WASHC4, PDCD4, SPCS3, TMEM176B, CHKB, DNAJC6, MT1E, SCGB2A1, ITGAV, BGN, SLC2A5, MXRA7, DACH1,
TMEM176A, PFDN4, STK17A, DDX3Y, JCHAIN, MATN2, CLDN10, DEFB1, BAMBI, GRB7, ATP1A2, HMGN3, SPA17, FAR2, GNG11, NPTX2, SPARC, MARCKS, KIF1A, TYROBP, SLC30A1, NME5, GPM6A, AP3S1, TCTA,
LEFTY1, PCP4, PCOLCE, COTL1, ASB13, DIPK1A, LGALS1, XYLT1, LY75, RAP1GAP2, GPNMB, AKR7A3, AOC1, ACD, ASRGL1, PTPRN2, LGALS3, ADI1, SNRPG, RGS10, CEP15, HEPH, RLIG1, SNX10, MPC1,
SDC3, NETO2, PADI2, TMT1A, KIF2C, TOX, EPB41L4B, GPR17, CRYBG1, CETN2, VTCN1, SERPINA1, SNX4, LRP2, COL3A1, PON2, KBTBD11, SUCLG2, GBA3, RADX, RWDD1, PHTF2, NEBL, TWF1, ANO10,
SOSTDC1, TRPS1, LOC283683, OAT, BEX1, PCSK6, SIRT3, GAL, COG2, MT1H, NCAN, MAGI2, ITGAE, LUM, VNN1, PDGFA, MSMB, PTHLH, DPY19L1, TMEM231, PCCA, GTF2H5, RAMP1, ZNF395, UTP14A,
NR2F1, PLLP, ITM2C, SPOCK1, CMPK1, NFASC, MT1G, PLAAT1, BUB3, COX7B, GFAP, MT1HL1, SAMSN1, PLXNA1, ELMO3, DEF8, PGAP3, ZFP36L2, DLK1, SGK1, KLF10, SUPV3L1, GRIA2, SPON2, IFT25,
MFAP3L, MARCKSL1, FAM107A, NAE1, OSBPL8, SOX10, PLCL1, COMMD8, EFHC1, PSMB10, MOBP, CRYAB, CPE, LRRC17, EIF4E2, SEMA4G, CALB1, FEZ1, SOX9, ATP6V0E2, CHD7, SEMA6A, ATP5F1E, ITGA8, BBOF1,
BLNK, CIAO3, LYRM1, ABCG2, FAM171A1, AGPAT5, VRK1, TADA2A, ACP5, CXCL12, ADGRA3, RAB29, NOTCH1, TACSTD2, EFHD2, CHI3L2, PCLO, DAXX, REPIN1, STMN2, CXCL13, TUBB2B, FKBP9, COL9A3, NIT2
